Organism: Homo sapiens
Source: Enrichr library LINCS L1000 Chem Pert
Set type: genes differentially expressed after treatment with a drug or compound
Resource: https://clue.io/

Up-regulated or higher (8):
DOCK6, MELK, CEP97, PTK2B, DICER1, POLD4, HSPH1, ERLIN1

Down-regulated or lower (16):
- LDHC (lactate dehydrogenase C)
- ZXDC (ZXD family zinc finger C)
- FSTL3 (follistatin like 3)
- DNAJC6 (DnaJ heat shock protein family (Hsp40) member C6)
- DOCK9 (dedicator of cytokinesis 9)
- NRP1 (neuropilin 1)
- ARHGAP28 (Rho GTPase activating protein 28)
- ALG12 (ALG12 alpha-1,6-mannosyltransferase)
- PTGDR (prostaglandin D2 receptor)
- TM9SF3 (transmembrane 9 superfamily member 3)
- CDC14A (cell division cycle 14A)
- LSM14A (LSM14A mRNA processing body assembly factor)
- ATXN7L1 (ataxin 7 like 1)
- ATP2A3 (ATPase sarcoplasmic/endoplasmic reticulum Ca2+ transporting 3)
- CLINT1 (clathrin interactor 1)
- ZWILCH (zwilch kinetochore protein)

Gene set: CPC007 PC3 6H-fu jmbii227b-10.0
